CPC014 PHH 24H-BRD-K72703948-10.0
Homo sapiens, Enrichr library LINCS L1000 Chem Pert

Set type: genes differentially expressed after treatment with a drug or compound
Resource: https://clue.io/

Up-regulated or higher (28):
- DICER1 (dicer 1, ribonuclease III)
- CTBP2 (C-terminal binding protein 2)
- GGCX (gamma-glutamyl carboxylase)
- NR0B1 (nuclear receptor subfamily 0 group B member 1)
- CTH (cystathionine gamma-lyase)
- DBI (diazepam binding inhibitor, acyl-CoA binding protein)
- EDA (ectodysplasin A)
- PTPRC (protein tyrosine phosphatase receptor type C)
- APOA1 (apolipoprotein A1)
- CMAS (cytidine monophosphate N-acetylneuraminic acid synthetase)
- RTF1 (RTF1 homolog, Paf1/RNA polymerase II complex component)
- ATP2B3 (ATPase plasma membrane Ca2+ transporting 3)
- SLC27A3 (solute carrier family 27 member 3)
- NPY (neuropeptide Y)
- EDEM2 (ER degradation enhancing alpha-mannosidase like protein 2)
- ALDH1B1 (aldehyde dehydrogenase 1 family member B1)
- RFX1 (regulatory factor X1)
- DIPK2B (divergent protein kinase domain 2B)
- DCAF11 (DDB1 and CUL4 associated factor 11)
- NR3C1 (nuclear receptor subfamily 3 group C member 1)
- ITFG2 (integrin alpha FG-GAP repeat containing 2)
- OGFOD1 (2-oxoglutarate and iron dependent oxygenase domain containing 1)
- ART3 (ADP-ribosyltransferase 3 (inactive))
- HTT (huntingtin)
- NR2E3 (nuclear receptor subfamily 2 group E member 3)
- NRP1 (neuropilin 1)
- ATP6V0A2 (ATPase H+ transporting V0 subunit a2)
- SLC29A1 (solute carrier family 29 member 1 (Augustine blood group))

Down-regulated or lower (68):
- CCL5 (C-C motif chemokine ligand 5)
- CCND2 (cyclin D2)
- ADCY2 (adenylate cyclase 2)
- SIRT5 (sirtuin 5)
- KIR3DX1 (killer cell immunoglobulin like receptor, three Ig domains X1 (pseudogene))
- ADGRB1 (adhesion G protein-coupled receptor B1)
- STEAP1B (STEAP family member 1B)
- AP3S2 (adaptor related protein complex 3 subunit sigma 2)
- TGFB1 (transforming growth factor beta 1)
- CRISP3 (cysteine rich secretory protein 3)
- ATP2A3 (ATPase sarcoplasmic/endoplasmic reticulum Ca2+ transporting 3)
- PTGER4 (prostaglandin E receptor 4)
- COL8A1 (collagen type VIII alpha 1 chain)
- GNG11 (G protein subunit gamma 11)
- CASKIN2 (CASK interacting protein 2)
- DNAJC4 (DnaJ heat shock protein family (Hsp40) member C4)
- EMX1 (empty spiracles homeobox 1)
- IFNA2 (interferon alpha 2)
- CCDC81 (coiled-coil domain containing 81)
- ZSCAN18 (zinc finger and SCAN domain containing 18)
- OXA1L (OXA1L mitochondrial inner membrane insertase)
- ATF5 (activating transcription factor 5)
- HHEX (hematopoietically expressed homeobox)
- ATXN10 (ataxin 10)
- DENR (density regulated re-initiation and release factor)
- DPM2 (dolichyl-phosphate mannosyltransferase subunit 2, regulatory)
- ATG12 (autophagy related 12)
- PVRIG (PVR related immunoglobulin domain containing)
- PSMC6 (proteasome 26S subunit, ATPase 6)
- DHRS2 (dehydrogenase/reductase 2)
- CEP104 (centrosomal protein 104)
- AMPD3 (adenosine monophosphate deaminase 3)
- H2BC5 (H2B clustered histone 5)
- ARRB2 (arrestin beta 2)
- ATP6V0C (ATPase H+ transporting V0 subunit c)
- APOC4 (apolipoprotein C4)
- C6orf62 (chromosome 6 open reading frame 62)
- ASGR2 (asialoglycoprotein receptor 2)
- FAXDC2 (fatty acid hydroxylase domain containing 2)
- CXCR1 (C-X-C motif chemokine receptor 1)
- ABHD2 (abhydrolase domain containing 2, acylglycerol lipase)
- DBT (dihydrolipoamide branched chain transacylase E2)
- CAMK2B (calcium/calmodulin dependent protein kinase II beta)
- CD7 (CD7 molecule)
- CYP1A1 (cytochrome P450 family 1 subfamily A member 1)
- FCER1G (Fc epsilon receptor Ig)
- HADHA (hydroxyacyl-CoA dehydrogenase trifunctional multienzyme complex subunit alpha)
- ZSCAN2 (zinc finger and SCAN domain containing 2)
- ZSWIM1 (zinc finger SWIM-type containing 1)
- FGA (fibrinogen alpha chain)
- FLJ11292
- BAHD1 (bromo adjacent homology domain containing 1)
- ANXA11 (annexin A11)
- IKBKE (inhibitor of nuclear factor kappa B kinase subunit epsilon)
- ASCL1 (achaete-scute family bHLH transcription factor 1)
- BBS7 (Bardet-Biedl syndrome 7)
- CCT8L2 (chaperonin containing TCP1 subunit 8 like 2)
- CCZ1 (CCZ1 vacuolar protein trafficking and biogenesis associated)
- BBS4 (Bardet-Biedl syndrome 4)
- ZNHIT2 (zinc finger HIT-type containing 2)
- GNG5 (G protein subunit gamma 5)
- GM2A (ganglioside GM2 activator)
- CD8B (CD8 subunit beta)
- CGREF1 (cell growth regulator with EF-hand domain 1)
- GNA11 (G protein subunit alpha 11)
- DOCK5 (dedicator of cytokinesis 5)
- ATP6V0E2 (ATPase H+ transporting V0 subunit e2)
- CIAO3 (cytosolic iron-sulfur assembly component 3)
